# CB-06-FE89_0.1uM

Organism: Homo sapiens
Source: Harmonizome dataset NIBR DRUG-seq U2OS MoA Box Gene Expression Profiles
Set type: drug perturbation
Association: gene-drug perturbation associations by differential expression of gene following drug perturbation
Measurement: gene expression by RNA-seq

Dose=0.1uM, 9,12-Epoxy-1H-diindolo[1,2,3-fg:3',2',1'-kl]pyrrolo[3,4-i][1,6]benzodiazocine-10-carboxylicacid, 2,3,9,10,11,12-hexahydro-10-hydroxy-9-methyl-1-oxo-, (9S,10R,12R)- (Novartis, 9981344)

Increased expression (41):
- RPS5 (ribosomal protein S5)
- RPS15 (ribosomal protein S15)
- GNA12 (G protein subunit alpha 12)
- TIMP1 (TIMP metallopeptidase inhibitor 1)
- RPL18A (ribosomal protein L18a)
- NT5DC2 (5'-nucleotidase domain containing 2)
- HMGA1 (high mobility group AT-hook 1)
- FAM50A (family with sequence similarity 50 member A)
- ECI1 (enoyl-CoA delta isomerase 1)
- BLVRB (biliverdin reductase B)
- PRAF2 (PRA1 domain family member 2)
- CDC20 (cell division cycle 20)
- RPS18 (ribosomal protein S18)
- LGALS1 (galectin 1)
- COX8A (cytochrome c oxidase subunit 8A)
- C12orf57 (chromosome 12 open reading frame 57)
- ASAH1 (N-acylsphingosine amidohydrolase 1)
- RPL18 (ribosomal protein L18)
- TNNI3 (troponin I3, cardiac type)
- COX4I1 (cytochrome c oxidase subunit 4I1)
- NDUFB10 (NADH:ubiquinone oxidoreductase subunit B10)
- NDUFA11 (NADH:ubiquinone oxidoreductase subunit A11)
- VPS28 (VPS28 subunit of ESCRT-I)
- NDUFA3 (NADH:ubiquinone oxidoreductase subunit A3)
- SCARA3 (scavenger receptor class A member 3)
- S100A9 (S100 calcium binding protein A9)
- BSG (basigin (Ok blood group))
- POLR2F (RNA polymerase II, I and III subunit F)
- POLR2L (RNA polymerase II, I and III subunit L)
- RPS27 (ribosomal protein S27)
- DLGAP5 (DLG associated protein 5)
- PTRHD1 (peptidyl-tRNA hydrolase domain containing 1)
- NPLOC4 (NPL4 homolog, ubiquitin recognition factor)
- SLC3A2 (solute carrier family 3 member 2)
- RPL32 (ribosomal protein L32)
- PHGDH (phosphoglycerate dehydrogenase)
- COX5B (cytochrome c oxidase subunit 5B)
- FAU (FAU ubiquitin like and ribosomal protein S30 fusion)
- NDUFB4 (NADH:ubiquinone oxidoreductase subunit B4)
- PFN1 (profilin 1)
- PHPT1 (phosphohistidine phosphatase 1)

Decreased expression (28):
TARDBP, DNAJB2, RRAS2, AMPH, ANXA5, MRPL15, SRSF2, UAP1, CCL3L1, C11orf58, HACD3, CPA4, EIF3L, COPS3, KRT75, ACTN1, ID3, ARPC3, MRPL58, NSUN2, LTAP1, HUWE1, CNN3, SRSF5, TBC1D13,
REPS1, BTN3A3, CALB2

Link: https://pubchem.ncbi.nlm.nih.gov/compound/9981344
